Gene list: AHRR
Species: Homo sapiens
Database: Enrichr library LINCS L1000 CRISPR KO Consensus Sigs
Set type: genes differentially expressed after knockdown, knockout, mutation or overexpression of the named gene
Resource: https://maayanlab.cloud/sigcom-lincs/#/Download

Up-regulated or higher (247):
CD99, KLHL41, MEOX2, PRDX2, PLS3, SLC2A1, HLA-DQB2, SHTN1, PNMA2, MUC5B, SLBP, STAR, SERPINB5, RPS5, CCN3, LPAR1, PDGFD, SDC1, CYP26B1, KRT16, NKX2-1, L1TD1, COXFA4L2, ALOX5, PPP1R16B,
IMPA2, FEZ1, NANOG, FSTL1, PIM2, ACKR3, CX3CR1, CDK14, TKT, CARHSP1, SCGB2A1, SEL1L3, MSLN, CLEC11A, RUNX1T1, DKK2, GCH1, CRIP1, LOXL2, MAGT1, TLE4, SLC12A8, COL11A1, TMEM176B, DENND3,
STK39, LRRC17, MYO6, GOLGA8H, HDDC2, PIGB, CDKN1C, PPP2R2B, RARRES2, OLFML2B, DTX4, CYB5R2, NDUFV2, HILPDA, OPN3, LIMA1, HOPX, IKZF1, GPR37, TMT1A, SCEL, CTSC, CLEC7A, GSTT1, EREG,
GAS2, MCM4, S100A8, MXRA5, MRPL15, GSTP1, PLAAT3, IFRD2, CHCHD7, KCNJ15, SPRR1B, CD200, MYL6B, LOX, CLCA2, NQO2, HLA-DQB1, VCAN, IGFBP5, GJA1, CSRP3, PIEZO2, KIF2C, PLAAT4, THY1,
TNFSF4, CLIC3, TSPAN8, SIRT3, ACSF2, OLFML1, DGLUCY, SELENOP, LYN, TRPC1, SMCO4, MARCKSL1, C3, CAPN3, PCNA, CDA, GSTM3, ALDH3A2, NDUFC1, AKR1A1, CSTA, DAD1, PARP2, PAPSS2, TYMS,
TNFRSF10B, LTA4H, SERPINA1, LAMB3, METTL17, CDCA4, GPX1, AHNAK2, TUBA4A, RAB25, ZBED2, TCEA1, APEX1, ATRAID, GNAS, SCNN1A, MPZL2, NDUFA3, POLR2L, TNNC1, PRODH, C1R, ANXA3, CDC20, NAALAD2,
CTSV, FGFR3, AKR1B10, ABCC3, BMP2, KRT10, AUTS2, TOX, PLK1, CLIC5, CA12, RASSF2, GBP2, RPS4Y1, MXRA7, FGG, ITM2A, ADAMTS5, ERG28, GATM, RNASET2, BDH2, ADD3, F2RL1, PTGIS,
DSC3, EPHX1, SUCLG2, BGN, NPIPB3, ABHD4, SLC25A6, LIMCH1, PSMB10, LY86, COL5A1, THBS2, INAVA, SFTPB, FAM162A, TMPRSS3, JPT1, KRT6B, GRK5, DMAC2L, TMEM45A, CTSH, ZNF83, PITX1, MYRF,
CFI, SNX5, HACD2, NUSAP1, CPVL, CCDC102B, MTMR11, DSP, PEG10, SPARC, RHOH, MN1, IL21R, LY96, AHCYL2, F13A1, CA9, YWHAE, NDRG1, PLLP, IL32, KRT6A, SFTPA2, FOLR1, TP53I3,
S100A2, KRT17, HMGN1, COL4A3, POU2AF1, TFEB, CXCL9, COL5A2, CD55, SYNDIG1, RGS13, TBC1D8B, PAK1, SERPINB9, LGALS2, LYZ, MAF, MOXD1, TRIM16, TRAM1, KCNE4, EIF1AY

Down-regulated or lower (241):
QSOX1, PI4KA, MT1HL1, CSRP1, CEACAM1, GNE, OAT, ITGB3, CDK17, USP3, ENC1, SATB2, BEX1, CYP1B1, MYO1B, RUBCN, SVIL, MT1E, CXCL5, TGOLN2, ELOVL5, TAGLN3, IFI44, CHP1, HEBP1,
CAMKK2, SMAD3, BTG1, KCND3, DUSP5, SYNM, KAT2B, SNX10, FBXL7, FBXL14, KDM5A, CDC42EP4, RSAD2, IRF9, MSMB, SNAP25, IFIT1, ABHD2, SRGN, MOK, DHDDS, SOCS5, F12, RIMS2, TFPI2,
FBP1, MYH11, SFRP1, HBD, TLN1, MMP7, KRT23, NOTCH2, GAD1, IFI44L, PLEKHF2, GLRX2, CREB3L2, MAOB, ADH1B, GC, PCSK1N, IQSEC1, HDAC9, ARL4A, SLC39A6, NRIP3, PRKAR1A, CFB, ELF5,
JUNB, VTN, CYP2E1, SRC, MINPP1, DNAJC6, ATP6V1C1, MED13L, LGALS1, MMP12, STK10, SEC16A, IL13RA2, CHGB, NFATC3, PSTPIP2, SSB, GRIA2, MELK, RTN1, EPAS1, ISG15, LCN2, TNFSF10, TARP,
AHSP, TFR2, SCARB2, TBC1D9, TRIB3, EIF5A, PTP4A1, SORBS1, HPX, TGM2, NEFH, CNN1, FOXC1, TENT5A, SEMA4C, MPDZ, MGLL, DOCK4, ALCAM, HSD17B6, IFI6, BASP1, HEY1, ACP5, TDO2,
TSC22D1, KCTD5, MICAL2, EDNRB, INA, EMP1, FOXD1, APOD, MT1M, TXNDC9, TMEM131, ZNF217, THBS1, IL24, CANX, AZGP1, PDK4, ZBTB16, YPEL5, P2RX5, HTATIP2, ZCCHC2, PPM1D, CDC42EP3, NSG2,
HAT1, STK26, RND3, TBXA2R, PROM1, MT1H, PRKACB, GRB7, ACKR1, SERTAD2, MT2A, CLTB, A2M, SYT1, STMN2, GEM, SPR, SPRY2, PHLDA1, CRYM, FZD6, IFI27, MT1F, KRT19, AKT3,
ATP2B2, GABRP, PCLO, KANK1, FAM171A1, CPB1, NFIB, SMURF2, TSPYL5, NCAM1, PLCB1, CD9, ATP6V0A1, REG1B, IFIH1, ZIC1, PCSK1, VASP, NMNAT2, AKAP12, ADH1A, CDH2, TNFRSF21, NPTX1, HMGCS2,
SPEN, CD59, SORBS2, ACP2, CD2AP, MT1X, MX1, LAMP5, RCBTB2, CLDN1, ATP6AP1, WIF1, QPCT, FNDC3A, CXCL1, CUTA, TPBG, UTP14A, MT1G, CYP3A4, GSN, SERPINE1, CANT1, NR4A1, BTBD3,
ITGA5, SERPINA3, TMEM158, RERE, TM4SF1, OAS2, CXCL8, RELN, TRPV2, PID1, PRG2, CXCL6, RB1, TBC1D8, DDX3X, ANPEP
